# Resveratrol_NCI-H460

Organism: Homo sapiens
Source: Harmonizome dataset Tahoe Therapeutics Tahoe 100M Perturbation Atlas
Set type: drug perturbation
Association: gene-drug perturbation associations by differential expression of gene following drug perturbation
Measurement: gene expression by RNA-seq

Resveratrol perturbation in NCI-H460 cell line (Tahoe Therapeutics)

Increased expression (100):
GDA, MYOF, FMNL2, PDLIM5, DYNC1H1, KYNU, HSPA5, SPOCK1, HERC4, CXCL8, SQSTM1, SAMD4A, CYP1B1, COL8A1, NPAS2, FNDC3B, NFE2L2, TRIO, HSP90AA1, TXNRD1, HSP90AB1, NHSL1, NPM1, SH3KBP1, SPTBN1,
PTEN, IGF1R, FNIP1, RPL23, STC2, EPB41L3, TBC1D8, ZSWIM6, EEF2, IGFBP3, MDM2, EIF3A, HSPD1, RPS12, PCBP2, EEF1A1, HSP90B1, GBE1, HNRNPA1, CDH11, CDH13, INTS6, VMP1, FTL, RASSF8,
GRAMD1B, VCL, SMOC1, HNRNPA2B1, GPAT3, MT2A, CTSC, SOD2, DNER, AUTS2, CTSL, TPM3, RAD51B, LAMC1, AHNAK, CARD16, CRIM1, CEMIP2, SLC2A3, TNPO1, FLNB, ERC1, AKAP13, MYH9, COL4A6,
DNAJC5, MCTP1, USP9X, NEDD4L, NR3C1, LRPPRC, EXOC4, ASPH, TIPARP, HIVEP2, CLTC, DST, MYO10, GOLGA4, SFPQ, MED13, IMMP2L, NTN4, GLS2, TMEM178B, PTPN12, APLP2, CAB39, VPS13C, RPS4X

Decreased expression (100):
CD55 GAPDH FN1 PDE4D PDE3A TPT1 TM4SF1 WARS1 SEMA3A RBMS3 TMSB10 PLCB1 SRGN PTMA IL6 ZC3HAV1 RGS2 TFPI KIAA0825 B2M PITPNC1 RPS24 SLC39A8 ADAMTS6 S100A6
FNDC3A HLA-B FOXC1 NUCKS1 SCN3A ANK3 PALLD PRSS23 RPS13 PSD3 BCAS3 CTNND2 P3H2 RPLP0 ADGRD1 HLA-A TGFBI RPS21 VDAC1 DDX60 OSMR PLEKHA5 LAMB1 VIM ELL2
CNOT2 S100A10 MAML3 LMNA ERC2 NCOA7 NCKAP5 SLC38A2 POTEF CSGALNACT1 ADGRB3 CCL5 PGM2L1 TBXT GPRIN3 SEMA3D SMYD3 SLC2A13 RPL38 ATP5F1B OASL KPNB1 TMX4 DPYD BMERB1
NRCAM KHDRBS1 CCDC68 BTG1 STEAP1B RPL9 LRRFIP1 CALM1 CEMIP ABLIM1 DLGAP1 TNFAIP3 TENT5A PCDH15 PDE10A ZBTB38 GLIS3 PLAUR RSL1D1 P4HA1 BABAM2 RPS23 ZMYND8 SAR1A PBX1
